# Mifepristone_CHP-212

Organism: Homo sapiens
Source: Harmonizome dataset Tahoe Therapeutics Tahoe 100M Perturbation Atlas
Set type: drug perturbation
Association: gene-drug perturbation associations by differential expression of gene following drug perturbation
Measurement: gene expression by RNA-seq

Mifepristone perturbation in CHP-212 cell line (Tahoe Therapeutics)

Increased expression (100):
ITPRID2 LGR5 MYCN SPTBN1 NRG1 FMN1 AHNAK DST PARP14 RUNX1T1 GNG2 DYNC1H1 MYH9 PLPP1 CENPF STAT1 ASPH PPFIBP1 RPL4 ADAR PTEN RNF213 PLAT PDE4D TENT5A
GBE1 ANGPT1 PCBP3 MAP1B SVIL PTPRD PRSS12 ZFC3H1 DNMBP TENM4 TLE4 DPH6 RAB30 WDFY3 THBS1 LIMCH1 AHR TPST1 PLEKHA4 ATRNL1 ST6GALNAC3 EIF4B CEMIP2 DENND4C PCBP2
ERRFI1 MMAB ARHGAP9 PTPRM HNRNPA1 FRMD6 TRIM25 HAS2 PTPRK LRFN5 PSD3 MAP3K1 KCTD3 LRBA PDE3A SLITRK6 UBAP2L NRIP1 EEF1A1 ASPM BICD1 PLIN2 SCN9A PLAGL1 CLCN3
HSPA8 PRKAR1A SEPTIN9 FNDC3B ADGRG6 SLC35F3 PITPNB PELI1 RPL3 CDK19 ADGRB3 BNIP3 GIGYF2 CCNY GLI3 SDK1 ITGAV EIF4G2 HECTD4 NRP1 ANTXR2 KCNK1 RBMS1 ITGA2 UTY

Decreased expression (100):
- IGF2 (insulin like growth factor 2)
- DDX1 (DEAD-box helicase 1)
- GAPDH (glyceraldehyde-3-phosphate dehydrogenase)
- PTMA (prothymosin alpha)
- RPL23 (ribosomal protein L23)
- RPS6 (ribosomal protein S6)
- RPLP1 (ribosomal protein lateral stalk subunit P1)
- VIM (vimentin)
- RPL19 (ribosomal protein L19)
- RPL35A (ribosomal protein L35a)
- NALF1 (NALCN channel auxiliary factor 1)
- TMSB10 (thymosin beta 10)
- TPT1 (tumor protein, translationally-controlled 1)
- COL1A1 (collagen type I alpha 1 chain)
- EXT1 (exostosin glycosyltransferase 1)
- RPL38 (ribosomal protein L38)
- RPL37A (ribosomal protein L37a)
- LSAMP (limbic system associated membrane protein)
- HSP90AA1 (heat shock protein 90 alpha family class A member 1)
- RPL34 (ribosomal protein L34)
- NDRG1 (N-myc downstream regulated 1)
- RPS19 (ribosomal protein S19)
- RPS3 (ribosomal protein S3)
- FTL (ferritin light chain)
- RPS24 (ribosomal protein S24)
- HSP90B1 (heat shock protein 90 beta family member 1)
- B2M (beta-2-microglobulin)
- AKAP12 (A-kinase anchoring protein 12)
- RPL12 (ribosomal protein L12)
- RPS12 (ribosomal protein S12)
- RBPJ (recombination signal binding protein for immunoglobulin kappa J region)
- RPL26 (ribosomal protein L26)
- RPL32 (ribosomal protein L32)
- RPS14 (ribosomal protein S14)
- HIP1 (huntingtin interacting protein 1)
- RPS8 (ribosomal protein S8)
- WSB1 (WD repeat and SOCS box containing 1)
- BMPR2 (bone morphogenetic protein receptor type 2)
- HSP90AB1 (heat shock protein 90 alpha family class B member 1)
- EIF1 (eukaryotic translation initiation factor 1)
- RPL31 (ribosomal protein L31)
- RPS17 (ribosomal protein S17)
- RPL37 (ribosomal protein L37)
- HSPA5 (heat shock protein family A (Hsp70) member 5)
- RPS29 (ribosomal protein S29)
- VCL (vinculin)
- RPS27 (ribosomal protein S27)
- IGFBP3 (insulin like growth factor binding protein 3)
- RPL7A (ribosomal protein L7a)
- RPS25 (ribosomal protein S25)
- IER3 (immediate early response 3)
- RPL36A (ribosomal protein L36a)
- RPL27 (ribosomal protein L27)
- RPL36 (ribosomal protein L36)
- NUCKS1 (nuclear casein kinase and cyclin dependent kinase substrate 1)
- RPL11 (ribosomal protein L11)
- RPL28 (ribosomal protein L28)
- NREP (neuronal regeneration related protein)
- NFAT5 (nuclear factor of activated T cells 5)
- ENAH (ENAH actin regulator)
- RPS27A (ribosomal protein S27a)
- RAB7A (RAB7A, member RAS oncogene family)
- RPLP2 (ribosomal protein lateral stalk subunit P2)
- RACK1 (receptor for activated C kinase 1)
- RPL5 (ribosomal protein L5)
- S100A9 (S100 calcium binding protein A9)
- EGR1 (early growth response 1)
- BPTF (bromodomain PHD finger transcription factor)
- RPS21 (ribosomal protein S21)
- TOMM20 (translocase of outer mitochondrial membrane 20)
- RPS23 (ribosomal protein S23)
- NUFIP2 (nuclear FMR1 interacting protein 2)
- KPNB1 (karyopherin subunit beta 1)
- RPS5 (ribosomal protein S5)
- SMARCC1 (SWI/SNF related BAF chromatin remodeling complex subunit C1)
- RPS11 (ribosomal protein S11)
- LUC7L3 (LUC7 like 3 pre-mRNA splicing factor)
- CEMIP (cell migration inducing hyaluronidase 1)
- GLG1 (golgi glycoprotein 1)
- CACNA2D1 (calcium voltage-gated channel auxiliary subunit alpha2delta 1)
- PKM (pyruvate kinase M1/2)
- RPLP0 (ribosomal protein lateral stalk subunit P0)
- SOX9 (SRY-box transcription factor 9)
- GOLGA4 (golgin A4)
- RBMS3 (RNA binding motif single stranded interacting protein 3)
- RGS5 (regulator of G protein signaling 5)
- TIMP3 (TIMP metallopeptidase inhibitor 3)
- RPL18 (ribosomal protein L18)
- ASH1L (ASH1 like histone lysine methyltransferase)
- RPL9 (ribosomal protein L9)
- CUX1 (cut like homeobox 1)
- DDIT4 (DNA damage inducible transcript 4)
- SLC38A2 (solute carrier family 38 member 2)
- NME2 (NME/NM23 nucleoside diphosphate kinase 2)
- MARCKS (myristoylated alanine rich protein kinase C substrate)
- LMNA (lamin A/C)
- GNAS (GNAS complex locus)
- S100A6 (S100 calcium binding protein A6)
- PABPC1 (poly(A) binding protein cytoplasmic 1)
- MSI2 (musashi RNA binding protein 2)
